# Down-regulated Genes In Hippocampus Of Foxp1 KO Vs WT Mice GSE62718

Organism: Mus musculus
Source: Enrichr library HDSigDB Mouse 2021
Set type: gene signatures collected for Huntington's disease research
Resource: https://www.hdinhd.org/

Genes (950):
Aadat, Aak1, Aamdc, Abcb4, Abi1, Acan, Acap3, Ackr3, Acot1, Acot4, Acsl4, Acsl5, Actr3b, Acvr1c, Adam11, Adam23, Adamts14, Adamts3, Adamts8, Adamts9, Adcy9, Adgrb2, Adgrf4, Adora1, Adra1d,
Agap3, Agfg2, Agtpbp1, Ahr, Ahrr, Ak4, Ak5, Akain1, Akap13, Akt3, Aldoa, Alkal2, Amer3, Amh, Amigo2, Amph, Ankrd27, Ankrd34a, Ankrd46, Ano3, Anxa11, Anxa6, Anxa7, Aopep, Ap2a2,
Apbb1, Aplf, Aqp11, Arc, Arg2, Arhgap21, Arhgdig, Arhgef17, Arhgef25, Arhgef26, Arhgef28, Arhgef4, Arhgef6, Arid1b, Arid3b, Ark2c, Arl15, Arl5b, Armcx3, Armh4, Arpc2, Arpc4, Arpp21, Arsi, Asb11,
Asph, Asphd2, Atf6, Atg101, Atp2b1, Atp2c2, Atp6v0e2, Atp6v1a, Atp6v1g2, Atrnl1, Auts2, Avpr1b, B4galnt1, Baiap2, Bcl11a, Bcl11b, Bdnf, Blnk, Brd9, Brdt, Brinp1, Brsk1, Bsn, Btbd3, Btbd9,
Bzw2, Cables2, Cabp1, Cacna1a, Cacna1c, Cacna1h, Cacna2d1, Cacna2d3, Cacnb3, Cacng6, Cacng8, Cadm2, Cadm3, Cadps, Cadps2, Calhm5, Calm2, Calm3, Camk1d, Camk2a, Camk2b, Camk2n1, Camk4, Camkk1, Camkv,
Camta2, Cap2, Capn1, Capza2, Card6, Carmil2, Catsperz, Cbln4, Ccbe1, Ccdc149, Ccdc3, Ccdc71l, Ccdc74a, Ccdc88b, Ccne1, Ccnf, Ccng2, Ccnjl, Ccsap, Cd109, Cdc25b, Cdc40, Cdc42se2, Cdh24, Cdk14,
Cdkl2, Cdsn, Celf3, Cenpm, Chgb, Chn1, Chrd, Chrm1, Chrm3, Chrna1, Chrna7, Chst1, Chst11, Chst8, Cidea, Cldn22, Clmp, Clstn2, Clvs2, Cnih2, Cnksr2, Cnot12, Cnr1, Cnrip1, Cntnap1,
Col11a1, Col22a1, Col6a1, Coq8a, Coro2b, Cpeb1, Cplx1, Cplx2, Cpne4, Cpne6, Creg2, Crhbp, Crispld1, Crls1, Crmp1, Crtac1, Crybb3, Cryl1, Crym, Csmd1, Csrnp1, Ctxn1, Cwc25, Cyb5r1, Cyfip2,
Cyp26b1, Cyp7b1, Cyria, Cyth3, Dab1, Dagla, Dcc, Ddn, Dgkd, Dgkz, Dhx33, Diras2, Dkk3, Dlat, Dlgap1, Dlgap2, Dlgap3, Dmtn, Dmxl2, Dnajb5, Dnajc6, Dnm1, Dock9, Dok4, Dpf3,
Dpyd, Dr1, Drd5, Dse, Dtl, Dtnb, Dtnbp1, Dtx4, Dusp23, Dusp3, Dusp4, Dusp5, Dusp6, Dusp7, Dync1i1, Dynll1, Dyrk2, Dyrk3, Echdc2, Eef1a2, Eefsec, Eepd1, Efcab5, Efr3a, Efr3b,
Ehd1, Ehd3, Eif1b, Elavl2, Emx1, Emx2os, Enc1, Enox1, Enox2, Entpd7, Epdr1, Epha4, Epha5, Epha6, Epha7, Ephb2, Ephb3, Ephb6, Ephx4, Epn1, Erc2, Errfi1, Espn, Evc2, Exoc6,
Exph5, Extl1, Faah, Fam131a, Fam13c, Fam174b, Fam220a, Fam78a, Fat4, Fbxl16, Fbxl18, Fbxo2, Fbxo27, Fbxo31, Fbxo34, Fbxo45, Fbxw7, Fgf5, Fgfr1op2, Fhl2, Fibcd1, Filip1, Fkbp1b, Flot1, Flot2,
Flrt3, Fmn1, Fmnl1, Fndc1, Foxg1, Foxn2, Foxo6, Foxp1, Frat2, Frmd7, Frrs1l, Fry, Frzb, Fxyd7, Fyb2, Gabbr2, Gabra2, Gabra5, Gabrb3, Gabrg2, Gadd45b, Gal3st3, Galns, Galnt17, Galnt18,
Galnt3, Garem1, Gas7, Gdap2, Gfod1, Gfra4, Gins2, Git1, Glrx, Gls, Gmpr, Gna14, Gng13, Golm1, Gpc1, Gpd1, Gpd2, Gpm6a, Gpr12, Gpr22, Gpr45, Gpr63, Gpr68, Gprin1, Gprin3,
Grik4, Grik5, Hapln4, Has3, Hebp1, Hivep2, Hivep3, Hk1, Hkdc1, Homer3, Hpca, Hpcal4, Hpdl, Hras, Hrk, Hs3st4, Hspa1a, Htatip2, Htr3a, Htr4, Htr6, Ica1, Icam5, Ifngr2, Igfbp4,
Ighm, Il16, Il34, Il36g, Immp2l, Inf2, Inhba, Inka2, Inpp5j, Insm1, Insyn1, Ippk, Iqgap2, Iqsec2, Irgq, Islr2, Ism1, Itga11, Itga7, Itga8, Itgbl1, Iyd, Jade3, Jph1, Jph3,
Jph4, Jpt1, Junb, Kalrn, Kash5, Kbtbd8, Kcna4, Kcnab2, Kcnc3, Kcnd2, Kcng2, Kcnh3, Kcnj4, Kcnk4, Kcnmb2, Kcnmb4, Kcnq2, Kcnq3, Kcnq4, Kcnq5, Kcns2, Kcnv1, Kctd1, Kctd16, Kctd17,
Kctd4, Kctd6, Khdrbs3, Kifbp, Kit, Klc2, Klf10, Klhl2, Klhl3, Klhl34, Klhl40, Klk10, Klk8, Krt12, Krt5, Krt73, Ksr1, Ky, Lancl1, Lancl2, Large1, Lefty2, Letmd1, Lgi1, Lhfpl1,
Lhpp, Lhx6, Lhx9, Limd2, Lin7b, Lingo1, Lingo3, Lipg, Lmo3, Lmo4, Lmo7, Lpl, Lrfn2, Lrp11, Lrp12, Lrp1b, Lrrc10b, Lrrc15, Lrrc4, Lrrc57, Lrrc73, Lrrc75a, Lrrn2, Lrrn4, Lsm11,
Lsm8, Lurap1l, Luzp1, Ly6e, Lynx1, Lzts3, Macrod2, Madd, Mafb, Map2k1, Mapk1, Mapk10, Mapk11, Mast3, Mat2b, Matk, Mchr1, Mctp1, Mcur1, Mdga1, Me3, Med27, Mef2a, Mex3b, Mfsd12,
Mgst3, Miat, Mical2, Mindy3, Mir22hg, Mis18a, Mlip, Mllt11, Mmd, Mmp17, Mpp3, Mpped2, Msra, Msrb2, Mst1r, Mtfp1, Mtmr12, Mturn, Muc6, Myadm, Mybpc3, Mycl, Mycn, Myl4, Mylip,
Mylk, Mylk3, Myom2, Nab2, Nabp1, Napa, Napb, Nav3, Nbea, Nck2, Nckap1, Ndrg3, Neb, Nebl, Nectin3, Nectin4, Nefl, Nell2, Neto1, Neurl1b, Nfib, Nfix, Nfkbie, Nfkbiz, Ngf,
Nifk, Nin, Ninl, Nkd2, Nmt1, Nos1, Nos1ap, Npas1, Npdc1, Nppc, Nptx1, Nptx2, Nptxr, Npy, Npy1r, Npy2r, Nr2c2ap, Nr2f1, Nr3c2, Nr4a1, Nr4a3, Nrcam, Nrg3, Nrgn, Nrip3,
Nrl, Nrn1, Nrp1, Nrsn1, Nrxn1, Nsf, Nsmf, Nt5dc3, Ntng2, Nuak1, Nudt17, Numbl, Ociad2, Ogfrl1, Olfm1, Olfm4, Olfml2b, Onecut2, Opcml, Oprd1, Orai2, Orai3, Osbp2, Osr1, Ostf1,
Otos, Otud7a, Otulinl, Oxr1, P2ry6, Palm, Palm3, Paqr9, Parp1, Parp6, Pcdh1, Pcdh20, Pcdha10, Pcdha11, Pcdha3, Pcdha4b, Pcdha5, Pcdhac1, Pcdhac2, Pcdhb15, Pcdhb16, Pcdhgb1, Pclo, Pcnx2, Pcsk2,
Pde11a, Pde1a, Peak1, Pfkl, Pgam2, Pgbd5, Pgf, Pgm2l1, Phf20, Phf24, Phospho1, Phyhip, Pik3cb, Pik3cd, Pik3r2, Pip4k2c, Pip5k1a, Pip5k1c, Pkd1l3, Pkib, Pkm, Pkp2, Plb1, Plcb1, Plch2,
Plekhg5, Plk2, Plppr2, Pls3, Plxna1, Plxna4, Plxnd1, Polr3g, Pop5, Popdc3, Porcn, Pou3f1, Ppfia2, Ppfia3, Ppl, Ppm1h, Ppp1cc, Ppp1r1a, Ppp3ca, Ppp3cb, Ppp3r1, Prelid3a, Prickle2, Prkab2, Prkag2,
Prkca, Prkce, Prkcg, Prr36, Prrt2, Prrt3, Prss35, Prx, Psd, Psd3, Ptgs1, Ptk2b, Ptpre, Ptprj, Pvr, Pvt1, Pxdn, Pxylp1, Pygo1, R3hdm4, Rab15, Rab3d, Rab3ip, Rab6b, Rabgap1l,
Rad18, Rap1gap2, Rapgef2, Rapgef5, Rapgefl1, Rara, Rasal1, Rasgef1a, Rasgrp1, Rasl11a, Rasl11b, Rasl12, Raver2, Rbfox1, Rbfox3, Rbm11, Rcor2, Reep6, Rem2, Rgs11, Rgs14, Rgs4, Rgs7bp, Rgs8, Rgsl1,
Rimbp2, Rims1, Rnf112, Rnf182, Rnf19a, Robo1, Rock2, Rogdi, Rprml, Rps6kl1, Rpusd3, Rras2, Rspo2, Rspo3, Rtn2, Rtn4rl1, Runx1t1, Runx2, Ryr1, Sacs, Sarm1, Sbk1, Scgn, Schip1, Scn1b,
Scn8a, Scrt2, Sdcbp, Sec14l2, Sel1l3, Selenow, Sema3c, Sema3e, Sema4f, Sema7a, Septin3, Septin9, Serpinb8, Serpinf2, Sfrp4, Sh3bgrl3, Sh3bp5, Sh3gl2, Sh3rf1, Sh3yl1, Shisa2, Shisa6, Sidt1, Sipa1l3, Sirpa,
Skida1, Skil, Slc16a10, Slc17a8, Slc24a2, Slc25a22, Slc25a26, Slc25a29, Slc26a4, Slc26a8, Slc2a6, Slc2a9, Slc36a1, Slc38a5, Slc44a5, Slc4a7, Slc60a1, Slc6a15, Slc6a7, Slc7a14, Slc7a4, Slc7a8, Slc8a2, Slc9a3, Slc9a6,
Slco2a1, Slco5a1, Slit3, Slitrk3, Slitrk5, Smim13, Smpd3, Sms, Smtnl2, Snap25, Snap91, Snca, Snn, Snph, Socs2, Sorl1, Sort1, Spag6l, Spata2l, Spats2, Speg, Sphkap, Spn, Spock1, Spred2,
Sprn, Spry2, Sptb, Sptbn2, Src, Srl, Srrm4, Sstr3, Ssx2ip, St18, St3gal2, St3gal5, St6galnac5, Stard5, Stau2, Stim2, Strn4, Stum, Stx1a, Stxbp5, Stxbp5l, Sult2b1, Sult4a1, Susd1, Susd6,
Sv2b, Syce2, Syn1, Syn2, Syndig1, Synj1, Synpo, Synpr, Syt1, Syt13, Syt3, Taf4b, Tafa1, Tafa2, Tamalin, Tanc1, Tbata, Tbc1d8b, Tbr1, Tcf4, Tdrd5, Tecpr1, Tesc, Tex11, Tgfb2,
Them6, Thra, Thsd4, Thsd7b, Tiam2, Tigar, Tlcd3b, Tle1, Tmc3, Tmem114, Tmem121b, Tmem144, Tmem151b, Tmem160, Tmem198, Tmem42, Tmem59l, Tmem74, Tnfaip3, Tnfaip8l1, Tnfaip8l3, Tnip2, Tomm34, Tor1a, Tpst2,
Trex1, Trhde, Trim2, Trim71, Trnp1, Trpm4, Trps1, Tspan13, Tspan17, Tspan18, Tspan5, Ttc9b, Ttl, Ttll11, Tuba4a, Tuba8, Tubb2a, Twist2, Ubash3b, Ube2e2, Ube2g2, Ubtd2, Unc13b, Unc5a, Unc5c,
Usp12, Ust, Utp4, Vps37b, Vstm5, Vxn, Wasf1, Wdr59, Wipf3, Wnt7b, Wrap73, Wsb2, Ypel1, Ywhah, Zap70, Zbtb18, Zbtb20, Zbtb8b, Zdhhc23, Zeb2, Zfand2b, Zfpm1, Zfpm2, Zfyve28, Zmat2

Study: GSE62718
